Liver RNA M42 Module (Lightcyan1) PMID26900923
Homo sapiens, Enrichr library HDSigDB Human 2021

Study: PMID:26900923
Set type: gene signatures collected for Huntington's disease research
Resource: https://www.hdinhd.org/

Genes (153):
AATF, ABCC6, ABRAXAS1, ABTB1, ACP6, ACSL5, ADAM11, ADAMTS7, ADPRM, ADRB3, AKIP1, ANKRD16, ANXA4, AP5Z1, AQP8, ARRDC1, ASGR2, ASPG, BTBD2, BTBD6, C2CD2, CALCOCO1, CAMK1D, CASP6, CCL27,
CCNDBP1, CD82, CDKN1C, CDO1, CENPV, CHCHD5, CHRAC1, CHRNA4, CISD1, CLN3, CMTM8, CORO1B, CTF1, CTSA, CUTC, CYP2G1P, DCPS, DDX59, DEDD2, DLAT, DMWD, DNAJC7, EBPL, ELMO3, ELOVL5,
EOLA1, EOLA2, FBXL12, FBXL4, FBXO3, FBXO7, FMO4, FRG1, GABBR2, GAS1, GAS2, GMNN, GNB2, GPN3, GSTM1, GSTM2, GSTM5, GSTP1, GSTT2, GSTT2B, GTF3C2, HAMP, HMG20A, HYI, IDH2,
IL18, KIZ, LIPC, LSM14B, MAP2K7, MAPK3, MED30, MEIOB, MGST3, MRPS9, MTERF4, NAGA, NEURL2, NR1H2, NRN1, NSMCE2, OCEL1, PAN2, PANK4, PDE4C, PDE6C, PGRMC2, PLPBP, PLS3, PMF1,
PMF1-BGLAP, POLG2, PPM1B, PPP1CC, PRKRA, PSTK, QTMAN, RAB11B, RD3, RHBDD3, RIBC1, RING1, RNF103, RNF167, RPL22, RSRP1, SCD, SCNN1A, SEPHS2, SETD3, SIRT7, SLC12A9, SLC26A4, SLC2A9, SLC35B2,
SLC4A9, SLCO1A2, SNX21, SPTSSA, STARD7, STAU2, STK25, SUCNR1, SULT1C2, TBC1D17, TEAD3, TGDS, TK2, TLCD1, TMEM143, TMEM201, TMEM203, TMEM9, TMUB2, TRIOBP, TULP2, UBE2I, VLDLR, XPA, XRCC1,
ZNF512, ZNF524, ZNF579
